# AF-30-GH67_0.1uM

Organism: Homo sapiens
Source: Harmonizome dataset NIBR DRUG-seq U2OS MoA Box Gene Expression Profiles
Set type: drug perturbation
Association: gene-drug perturbation associations by differential expression of gene following drug perturbation
Measurement: gene expression by RNA-seq

Dose=0.1uM, 7-(3,5-Dimethyl-4-isoxazolyl)-8-(methyloxy)-1-[(1R)-1-(2-pyridinyl)ethyl]-1,3-dihydro-2H-imidazo[4,5-c]quinolin-2-one, BRD4 gene inhibitor;BRD2/3/4/T BET familiy inhibitor targeting BRD4 (Novartis, 52912189)

Increased expression (4):
DHRS2, MT2A, TUBB4B, RNASEH2C

Decreased expression (4):
ID1, CCDC88B, RORA, KLK6

Link: https://pubchem.ncbi.nlm.nih.gov/compound/52912189
